Isoxaflutole Quizalofop-P-Ethyl Mesotrione Heparg GSE114573 5
Homo sapiens, Enrichr library RNAseq Automatic GEO Signatures Human

Study: GSE114573
Set type: genes differentially expressed between conditions of a GEO RNA-seq study

Up-regulated or higher (250):
AAMDC, ABC13-47488600E17.1, ABCB10, ABHD10, ABHD17C, ABHD2, AC006509.7, AC255361.1, ADRB2, AFF2, AFF3, AFM, AHCYL2, ANK3, ANKRD20A11P, ANKRD30B, ANKS4B, AP000275.65, APOA5, ARHGEF28, ARL8B, ARPP21, ATP1A2, BAG5, BBS9,
BCRP2, BFSP1, C19orf12, C1orf115, C1QTNF2, CACNA1G, CALML4, CCDC106, CCDC171, CCDC77, CCL16, CD200R1, CD36, CDC37L1, CDC50B, CEBPA, CEP70, CERT1, CH17-258A22.4, CHTOP, CIDEC, COBL, COG8, COIL, CPS1,
CSTF1, CTB-96E2.2, CTD-2132N18.3, CUX2, CYP2C19, CYP2J2, CYP2U1, CYP3A4, CYP3A7, DAB1, DCHS2, DCPH1, DDX60L, DHTKD1, DIO1, DLG3, DNAAF11, DNLZ, DPF3, DPY19L2P1, DSEL, DTWD2, EEF2KMT, EFNA2, EIF4EBP3,
ELMO1, ENAM, ENTPD7, ERMP1, ESYT2, F8A3, FAM177A1, FAM78B, FBXL15, FGF23, FMC1-LUC7L2, FRA10AC1, FRAT2, FYN, GLDC, GMPR, GPAM, GRK3, GTPBP10, HAO2, HAS3, HMGCR, HMGCS1, HMGN4, HSD17B6,
IL1R2, INO80D, INSYN1, IRF6, JOSD2, JPH2, KCNH5, KCNJ3, KDM4C, KDR, KIAA1586, KIF13B, KLF15, KLHL32, KLHL8, KMO, LILRA6, LRAT, LRRC15, LRRC40, MAN2A1, MAP3K1, MARK1, MED25, MPZL2,
MREG, MT1X, MTLN, MYORG, MZT1, NAF1, NBDY, NEBL, NEDD9, NINJ2, NIPA1, NSUN3, NT5DC1, NUDT4B, NUDT4P2, NUP62CL, OIT3, ONECUT2, OSBPL10, OSBPL8, OTC, PAK1, PAK5, PANK1, PAOX,
PHLPP1, PIGM, PKD1P5, PKLR, PLCL2, PMAIP1, PMS2P1, PPM1L, PPP4R4, PRR16, PTPN6, PURB, RAB31, RAB3A, RAI2, RAPGEF2, RCL1, REEP3, RELN, REPS2, REST, RFTN1, RP11-235E17.2, RP11-27I1.4, RP11-293I14.2,
RP11-432I13.5, RP11-453E17.3, RP11-574F21.3, RP11-762I7.5, RP11-78F17.3, RPL36A-HNRNPH2, RUMY4, SBK1, SCG2, SELL, SFT2D2, SGCB, SH3GL2, SHBG, SHISA2, SIAH1, SLC22A3, SLC25A32, SLC25A33, SLC2A13, SLC30A2, SLC6A1, SLCO2B1, SMARCD2, SPTLC2,
SRGAP2D, SSR1, STBD1, STIMATE, STK39, STK4, SYCE3, TAOK3, TBC1D1, TCEA1, TCIM, TEFM, TGIF2LX, TLCD4, TMEM170B, TMEM243, TMEM81, TMOD3, TNKS, TRIML1, TTC39A, TUBGCP3, TYW2, UBL3, UCHL3,
UCHL5, UGT1A9, UMAD1, UMPS, USP46, VEGFB, VEPH1, VSTM2L, WDR35, WI2-1896O14.1, YOD1, YWHAEP1, ZBTB10, ZBTB16, ZBTB20, ZBTB5, ZFX, ZNF100, ZNF148, ZNF253, ZNF600, ZNF607, ZNF85, ZNF93, ZXDA

Down-regulated or lower (250):
ABHD14A-ACY1 ABI1 AC006011.4 AC008074.1 AC093162.5 ACTL10 AFP AGAP6 AKAP17A AL049829.1 AL365202.1 AL590235.1 ALKBH1 ANKRD10 ANKRD20A19P ANKRD39 APOBEC3G ARIH2OS ATF4 BACC1 BCL2L2-PABPN1 BLNK BOLA2B BRSK1 BTN2A2
BTN3A1 C22orf46P C6orf163 CABLES2 CABP4 CAMKK1 CARD19 CASP10 CATSPERH CCDC142 CD101 CD6 CDK10 CDNF CENPT CEP128 CFL1P1 CHKB-CPT1B CHRD CHST6 CIMIP5 CLASRP CNRIP1 CRIP3 CTD-2583A14.11
CYP21A1P DAZAP1 DCHS1 DCST1 DDR2 DDX55 DLL1 ENDOV ERLN ERVK3-1 FAM131A FAM181B FAM219A FAM219B FCN1 FHOD1 FO538757.1 FOXO4 FRG1DP GADD45G GAPDHS GBP7 GNG4 GOLGA2P7 GOLGA8A
GOLGA8R GOSR2 GPATCH1 GPR161 GRM8 GTPBP2 GUSBP2 HBA2 HLA-DQB1 HOXB9 IDH3G IFT27 IGSF5 ING5 INTS11 IQCC IRF3 ISG20 KCNAB1 KCNT2 KIAA1614 KIF28P KIFC3 KMT5C KRABD5
LCA5L LCTL LGALS9 LYSMD4 MACC1 MAEL MAFF MANF MCAT MCEE MIGA2 MRPS11 NARF NBPF3 NECTIN4-AS1 NEIL1 NEURL2 NFE2 NFKBIZ NKAIN3 NME9 NOS1 NTN4 NXT1 OSGEP
OSTCP1 P2RX5-TAX1BP3 P2RY8 PABPC1P11 PAM16 PAQR8 PARP3 PGGHG PKD1L2 PNMA8A PNP POU6F1 PPM1F PPM1J PRELID3A PRR3 PRRG2 PRSS27 PXDN QRICH2 QTRT1 RANGRF RASA4B RASGRF2 RBFA
RBM20 RBM22P2 RBM25 RNASEK-C17orf49 RP1-47A17.1 RP11-1070B7.3 RP11-111F5.5 RP11-1277A3.2 RP11-152F13.13 RP11-195F19.5 RP11-228M15.1 RP11-231C14.4 RP11-274B21.4 RP11-286N22.8 RP11-2C24.9 RP11-307N16.6 RP11-403F21.4 RP11-419C5.2 RP11-474G23.1 RP11-49K24.6 RP11-574K11.31 RP11-613M10.8 RP11-693N9.2 RP11-705C15.2 RP13-608F4.5
RP4-539M6.19 RP4-730K3.3 RP5-1022E24.6 RP5-966M1.6 RPL32P3 RPP30 RTEL1 RUMY3 SARS2 SCARF1 SCML1 SDHAP3 SERPINB2 SHANK3 SLC22A4 SLC37A1 SLC50A1 SLC6A12 SLC71A3P SLC75A1 SMARCD3 SMUG1 SNRNP25 SNRPA1 SNURF
SOX7 SPATA33 SPDYE1 SPECC1L-ADORA2A SPIDR SPRYD4 SPTBN5 SSC4D STAT4 SULT1A3 SUV39H1 SYT17 TAFAZZIN TEN1-CDK3 TFPT TGIF2-RAB5IF TMEM11 TMEM51 TMEM74B TNFSF14 TNXA TP53TG5 TRAF1 TTLL6 UBTD1
UCN UFD1 ULK3 UPP1 USP27X USP6NL VDAC1P8 VPS45 VPS9D1 WASH7P WRAP73 YY2 ZACN ZBTB17 ZCWPW1 ZIC1 ZNF133 ZNF134 ZNF215 ZNF384 ZNF653 ZNF69 ZNF740 ZNF815P ZSCAN16
